Organism: Homo sapiens
Source: Enrichr library LINCS L1000 Chem Pert
Set type: genes differentially expressed after treatment with a drug or compound
Resource: https://clue.io/

Up-regulated or higher (46):
ABHD2, ADRB3, AP1M2, APMAP, ARIH2, ATF4, BABAM2, BAD, CALM1, CAPN6, CD28, CDC14B, CHRNG, CIB2, DDAH1, DHRS2, DNTTIP2, DOK4, DPYD, EIF4B, ELF5, ENPP1, FAM135A, FAM184A, FBXL6,
FEZ2, GET1, GGA2, GM2A, GNAT1, GOLPH3L, HFE, HHEX, HHLA1, HLA-DRA, ICAM3, IGF2R, MAPK13, MYO15B, RAP1GAP, RBM12B, RBPMS, TMEM230, WDR26, ZNF10, ZSCAN5A

Down-regulated or lower (59):
- CTSS (cathepsin S)
- RPA1 (replication protein A1)
- RREB1 (ras responsive element binding protein 1)
- KLF3-AS1 (KLF3 antisense RNA 1)
- SPINK2 (serine peptidase inhibitor Kazal type 2)
- WSB2 (WD repeat and SOCS box containing 2)
- AQP1 (aquaporin 1 (Colton blood group))
- CLEC1B (C-type lectin domain family 1 member B)
- WASHC4 (WASH complex subunit 4)
- CYLD (CYLD lysine 63 deubiquitinase)
- NR0B2 (nuclear receptor subfamily 0 group B member 2)
- NPEPL1 (aminopeptidase like 1)
- ASB4 (ankyrin repeat and SOCS box containing 4)
- WASHC3 (WASH complex subunit 3)
- HAT1 (histone acetyltransferase 1)
- RPL18 (ribosomal protein L18)
- DTNA (dystrobrevin alpha)
- AURKA (aurora kinase A)
- CYP39A1 (cytochrome P450 family 39 subfamily A member 1)
- GDI2 (GDP dissociation inhibitor 2)
- MPP3 (MAGUK p55 scaffold protein 3)
- SOS2 (SOS Ras/Rho guanine nucleotide exchange factor 2)
- IFNA14 (interferon alpha 14)
- PIGH (phosphatidylinositol glycan anchor biosynthesis class H)
- PKLR (pyruvate kinase L/R)
- NPRL3 (NPR3 like, GATOR1 complex subunit)
- ZC3H7B (zinc finger CCCH-type containing 7B)
- LHX1 (LIM homeobox 1)
- CNOT8 (CCR4-NOT transcription complex subunit 8)
- REEP4 (receptor accessory protein 4)
- ALPG (alkaline phosphatase, germ cell)
- SERPINB13 (serpin family B member 13)
- G3BP1 (G3BP stress granule assembly factor 1)
- IPO9 (importin 9)
- GNG5 (G protein subunit gamma 5)
- NAP1L1 (nucleosome assembly protein 1 like 1)
- TAX1BP1 (Tax1 binding protein 1)
- CNOT3 (CCR4-NOT transcription complex subunit 3)
- HAVCR1 (hepatitis A virus cellular receptor 1)
- PRX (periaxin)
- NRG1 (neuregulin 1)
- IFI44L (interferon induced protein 44 like)
- KLHL21 (kelch like family member 21)
- SLC29A1 (solute carrier family 29 member 1 (Augustine blood group))
- WNT7A (Wnt family member 7A)
- LLPH (LLP homolog, long-term synaptic facilitation factor)
- HUS1 (HUS1 checkpoint clamp component)
- CEND1 (cell cycle exit and neuronal differentiation 1)
- CLCNKB (chloride voltage-gated channel Kb)
- MVB12B (multivesicular body subunit 12B)
- INO80B (INO80 complex subunit B)
- SOX11 (SRY-box transcription factor 11)
- ITGB3 (integrin subunit beta 3)
- SMYD3 (SET and MYND domain containing 3)
- JPT2 (Jupiter microtubule associated homolog 2)
- OR2W1 (olfactory receptor family 2 subfamily W member 1)
- NABP2 (nucleic acid binding protein 2)
- ALDH18A1 (aldehyde dehydrogenase 18 family member A1)
- ATP2B1 (ATPase plasma membrane Ca2+ transporting 1)

Gene list: CPD002 PC3 6H-probenecid-10.0
